Organism: Homo sapiens
Source: Harmonizome dataset Carcinogenome Chemical Perturbation Carcinogenicity Signatures
Set type: small molecule perturbation
Association: gene-small molecule perturbation associations by differential expression of gene following small molecule perturbation
Measurement: gene expression by L1000 assay

Increased expression (17):
- STIMATE (STIM activating enhancer)
- ADGRE5 (adhesion G protein-coupled receptor E5)
- MYLK (myosin light chain kinase)
- INPP4B (inositol polyphosphate-4-phosphatase type II B)
- PACSIN3 (protein kinase C and casein kinase substrate in neurons 3)
- PLSCR3 (phospholipid scramblase 3)
- RXYLT1 (ribitol xylosyltransferase 1)
- ZNF589 (zinc finger protein 589)
- NPDC1 (neural proliferation, differentiation and control 1)
- LPAR2 (lysophosphatidic acid receptor 2)
- GPATCH8 (G-patch domain containing 8)
- AXIN1 (axin 1)
- EPHA3 (EPH receptor A3)
- NUCB2 (nucleobindin 2)
- CCNF (cyclin F)
- SRC (SRC proto-oncogene, non-receptor tyrosine kinase)
- BPHL (biphenyl hydrolase like)

Decreased expression (14):
- CCNB2 (cyclin B2)
- DNM1L (dynamin 1L)
- ST6GALNAC2 (ST6 N-acetylgalactosaminide alpha-2,6-sialyltransferase 2)
- KDM3A (lysine demethylase 3A)
- ZNF586 (zinc finger protein 586)
- GTPBP8 (GTP binding protein 8)
- ZMIZ1 (zinc finger MIZ-type containing 1)
- GOLT1B (golgi transport 1B)
- TLR4 (toll like receptor 4)
- HERPUD1 (homocysteine inducible ER protein with ubiquitin like domain 1)
- FGFR4 (fibroblast growth factor receptor 4)
- TARBP1 (tRNA guanosine 2 -O-methyltransferase TARBP1)
- ICAM3 (intercellular adhesion molecule 3)
- NRIP1 (nuclear receptor interacting protein 1)

Set: CRCGN014_HEPG2_24H:K19
1-nitrosoazocane 21.1 um perturbation at 24 h in HEPG2 (Carcinogenome)
